EDIL3
Homo sapiens, Enrichr library LINCS L1000 CRISPR KO Consensus Sigs

Set type: genes differentially expressed after knockdown, knockout, mutation or overexpression of the named gene
Resource: https://maayanlab.cloud/sigcom-lincs/#/Download

Up-regulated or higher (247):
AASDHPPT, ABCC4, ABCG1, ACACA, ACP5, ACSL5, ADARB1, ADGRF5, ADGRG2, ADIRF, AGPAT5, AHR, AKR1C3, ALCAM, ALDH1A1, ALOX5, AMZ2, ANOS1, ANXA4, APOD, AQP1, AQP3, ARHGAP29, ARHGAP5, ARIH1,
ARL4A, ARNT2, ARPP19, BMP4, BTBD3, BTG3, C1QA, C1QB, CADM1, CBX1, CCL13, CCL18, CCNF, CD163, CD209, CD36, CD40, CD52, CD9, CDC42EP3, CDH11, CDK19, CELSR1, CETN2, CFD,
CFH, CHN1, CKS1B, CLIC5, CNN3, COL4A5, CPA3, CPB1, CSTF2T, CTSC, CTSK, CXCL10, CXCL14, CXCL6, CXCL9, CYP4B1, DAAM2, DDX3X, DEFA5, DESI2, DHX40, DKK1, DMBT1, DNAAF2, DOCK4,
DPYSL2, DUSP11, EFR3A, EGFL6, EIF4G1, ENPP2, ENPP4, FABP4, FABP5, FASN, FCGR2B, FGF13, FGFR2, FKBP1B, FKBP4, FOXF1, FRZB, FZD10, GALC, GJA1, GNAI1, GUCY1A1, GZMA, HBB, HOXA5,
HOXB2, HOXB7, HOXD1, HPGD, HS2ST1, HSD17B4, ID1, IFI27, IFT57, IGFBP2, IL13RA2, ILF2, JCHAIN, KANK2, KCNJ2, KIF20A, LAMA5, LANCL1, LGALS1, LIMCH1, LOXL1, LPAR1, LPCAT1, LSM5, LUM,
MAD2L1, MAGEA3, MAGEA6, MAGEB2, MAN1A1, MAP7, MAPK1, MCTP2, MECOM, MEIS1, MFAP2, MMP2, MNAT1, MRPL9, MSMB, MUC16, MYO1D, MYO5C, NDNF, NEBL, NETO2, NFATC3, NNMT, OSR2, P2RY14,
PAFAH1B1, PALLD, PAPSS1, PBX1, PCP4, PDE10A, PDLIM1, PEX2, PFDN4, PIK3C2B, PIR, PLA1A, PLA2G7, PLCB1, PLTP, PMP22, PNOC, POLE2, PPA2, PPARG, PPOX, PPP3CA, PRKAR1A, PRR15L, PTGER4,
PTGS2, PTPN13, QPCT, RAB11A, RAB21, RAB38, RAD51AP1, RALGAPA1, RAPGEF5, REG3A, REXO2, RGCC, RGS2, RIN2, RNASE1, RPS6KA2, S100A10, S100A2, SAP30, SCGB1A1, SDC3, SEMA6A, SFTPC, SH3BGRL, SH3BP4,
SIK1, SLC34A2, SLC39A8, SLC6A8, SMAD6, SNAI2, SOCS5, SPARCL1, SPON1, SPON2, SPP1, SQLE, SRGN, SSBP2, ST6GALNAC2, ST6GALNAC5, STAP1, SYT1, TBL1XR1, TBX3, TCF12, TCF4, TCIM, TFAP2A, TGFBI,
TGM2, TMEM100, TMEM106B, TMSB15A, TOB1, TPD52, TPPP3, TPRKB, TPSAB1, TPSB2, TRAF5, TUBA1A, TXLNA, TXN, UBE2N, UTP18, VCAM1, VCPKMT, VPS72, VWF, ZDHHC11, ZNF652

Down-regulated or lower (244):
ABAT, ACAA1, ACOX2, ADD3, ADGRE1, AFP, AGT, AHSG, AK4, AKIRIN1, AKR1B10, ALB, ALDOA, ANGPTL4, ANK2, AP1S2, APOA1, APOA2, APOC2, ARC, ARG1, ARHGAP26, ARHGEF6, ASCL1, ASH2L,
ATF3, ATP1A1, ATP1B2, ATP2B4, AZGP1, AZU1, BCL11B, BEX1, BMP2, BSG, C3, CALCA, CAP1, CAP2, CAPG, CAPN3, CCL20, CCNL1, CD177, CDA, CDH1, CDH2, CDKN1A, CDV3, CEBPA,
CEMIP, CFI, CHL1, CLEC11A, CLTB, CNPY3, COG4, COQ8A, CORO1A, COX4I1, CRABP1, CRYAB, CX3CR1, CXCL12, CXCL8, CYBA, DENND5A, DIRAS3, DLK1, DNAJA3, DNTT, DSP, EGR3, EIF4EBP1, EIF5,
EIF5A, ELOVL2, ERAP2, ERP29, ETFB, FABP7, FAXDC2, FGF1, FLNB, FOXG1, FST, FUS, GADD45B, GAP43, GBP1, GDPD5, GFPT2, GLDC, GPER1, GPSM3, GPX3, GRAMD2B, HACD1, HAL, HAMP,
HLA-B, HLA-C, HLA-E, HLA-F, HMGCL, HOMER3, ID4, IER2, IFITM1, IFITM2, IFITM3, IFRD1, IFRD2, IKBKE, IKZF1, IL1RN, IL2RG, IL6R, IL6ST, IL7R, ILK, IPO13, IRF1, ITGB2, ITIH2,
JMJD6, KCNJ16, KLF2, KLHDC8A, KLK10, KLK12, LAT2, LCN2, LGALS3BP, LILRA2, LIPG, LTF, LYRM4, MAL, MAN1C1, MRPL23, MT1F, MT1G, MT1H, MT1HL1, MT1X, MT2A, MTCH1, MVP, MYBL2,
NOSIP, NQO1, NR1H2, NRN1, NT5E, NUDT9, OPHN1, OXTR, P2RX4, P3H2, PADI2, PCYOX1, PDE8B, PDZK1IP1, PEG3, PI3, PIK3CB, PINK1, PLAAT4, PLAC8, PLAUR, PLIN3, PLOD2, PLP1, PMP2,
PNMA2, PPP1R1A, PRKACA, PTX3, QPRT, RAB27A, RASGRP1, RASSF1, RASSF4, RBP1, RCAN1, RETREG1, RFC2, RGS20, S100A12, S100A7, S100A8, S100A9, SALL1, SATB2, SCD5, SELENOW, SERPINA3, SERPINA5, SERPINB1,
SERPINB2, SERPINB8, SFRP1, SFRP4, SLC25A36, SLC2A3, SLC39A14, SLC4A4, SLC5A6, SLC67A1, SLPI, SOX10, SPRR2B, SRPX, STAR, STEAP3, SULT1A1, SULT1A2, TCEAL2, TCTN2, TF, TGFA, THBS4, TIMM17B, TIMM22,
TMBIM1, TMED9, TMEM255A, TMOD1, TNFAIP3, TNFRSF12A, TNFSF4, TNIP1, TPM4, TXNIP, TYRO3, VAMP2, VLDLR, YIPF5, ZBTB38, ZDHHC7, ZIC1, ZNF91, ZYX
